# BRD-K40175214_-666_MCF7_6.0_h_10.0_um

Organism: Homo sapiens
Source: Harmonizome dataset LINCS L1000 CMAP Signatures of Differentially Expressed Genes for Small Molecules
Set type: small molecule perturbation
Association: gene-small molecule associations by differential expression of gene following small molecule perturbation
Measurement: gene expression by L1000 assay

Increased expression (34):
TXNIP, MYC, SERPINA5, TGFBI, CADM1, CDK19, DDIT4, CYP1B1, IGF2BP3, BRD2, TSC22D3, FNDC3B, PADI2, STX1A, ST6GALNAC2, DHRS2, STC2, SERPINE2, SERPINA3, EAPP, PRAME, FABP7, CLU, LPIN1, NEDD9,
COQ8A, KLF6, PDK4, IKZF1, CHI3L1, NEAT1, ZEB2, TNC, IL1R1

Decreased expression (37):
- 1060P11.3
- B3GNT1
- CA2 (carbonic anhydrase 2)
- CDC25A (cell division cycle 25A)
- CEACAM5 (CEA cell adhesion molecule 5)
- CKB (creatine kinase B)
- COG2 (component of oligomeric golgi complex 2)
- CORO1A (coronin 1A)
- CPE (carboxypeptidase E)
- DEGS1 (delta 4-desaturase, sphingolipid 1)
- GABPB1 (GA binding protein transcription factor subunit beta 1)
- GALE (UDP-galactose-4-epimerase)
- GAS2L1 (growth arrest specific 2 like 1)
- GJA1 (gap junction protein alpha 1)
- GREM1 (gremlin 1, DAN family BMP antagonist)
- GSTP1 (glutathione S-transferase pi 1)
- HEY1 (hes related family bHLH transcription factor with YRPW motif 1)
- HPGD (15-hydroxyprostaglandin dehydrogenase)
- IGKV1-5 (immunoglobulin kappa variable 1-5)
- MREG (melanoregulin)
- MYH10 (myosin heavy chain 10)
- NME4 (NME/NM23 nucleoside diphosphate kinase 4)
- NQO1 (NAD(P)H quinone dehydrogenase 1)
- NXN (nucleoredoxin)
- PALLD (palladin, cytoskeletal associated protein)
- PDLIM3 (PDZ and LIM domain 3)
- PRDX4 (peroxiredoxin 4)
- PSMA3 (proteasome 20S subunit alpha 3)
- RAB5IF (RAB5 interacting factor)
- RPIA (ribose 5-phosphate isomerase A)
- S100A8 (S100 calcium binding protein A8)
- S100A9 (S100 calcium binding protein A9)
- SALL2 (spalt like transcription factor 2)
- SERPINB3 (serpin family B member 3)
- TFDP1 (transcription factor Dp-1)
- THAP11 (THAP domain containing 11)
- VDAC3 (voltage dependent anion channel 3)
